Organism: Homo sapiens
Source: Harmonizome dataset Carcinogenome Chemical Perturbation Carcinogenicity Signatures
Set type: small molecule perturbation
Association: gene-small molecule perturbation associations by differential expression of gene following small molecule perturbation
Measurement: gene expression by L1000 assay

Increased expression (24):
- INPP4B (inositol polyphosphate-4-phosphatase type II B)
- NOTCH1 (notch receptor 1)
- CSK (C-terminal Src kinase)
- PNKP (polynucleotide kinase 3'-phosphatase)
- PPARG (peroxisome proliferator activated receptor gamma)
- SNAP25 (synaptosome associated protein 25)
- MAMLD1 (mastermind like domain containing 1)
- STK10 (serine/threonine kinase 10)
- PEX11A (peroxisomal biogenesis factor 11 alpha)
- EPHB2 (EPH receptor B2)
- LCN2 (lipocalin 2)
- EVL (Enah/Vasp-like)
- MLLT11 (MLLT11 transcription factor 7 cofactor)
- MAPKAPK5 (MAPK activated protein kinase 5)
- NMU (neuromedin U)
- RFNG (RFNG O-fucosylpeptide 3-beta-N-acetylglucosaminyltransferase)
- AGL (amylo-alpha-1,6-glucosidase and 4-alpha-glucanotransferase)
- NR3C1 (nuclear receptor subfamily 3 group C member 1)
- BLMH (bleomycin hydrolase)
- GPATCH8 (G-patch domain containing 8)
- ADGRE5 (adhesion G protein-coupled receptor E5)
- NUDT9 (nudix hydrolase 9)
- CBR3 (carbonyl reductase 3)
- TCEAL4 (transcription elongation factor A like 4)

Decreased expression (18):
- CDKN1B (cyclin dependent kinase inhibitor 1B)
- DHRS7 (dehydrogenase/reductase 7)
- HMG20B (high mobility group 20B)
- SLC35F2 (solute carrier family 35 member F2)
- TARBP1 (tRNA guanosine 2 -O-methyltransferase TARBP1)
- PCCB (propionyl-CoA carboxylase subunit beta)
- NISCH (nischarin)
- CASP7 (caspase 7)
- ZNF586 (zinc finger protein 586)
- DDIT4 (DNA damage inducible transcript 4)
- RPS6KA1 (ribosomal protein S6 kinase A1)
- DNAJB6 (DnaJ heat shock protein family (Hsp40) member B6)
- MRPS2 (mitochondrial ribosomal protein S2)
- CD320 (CD320 molecule)
- CCNB1 (cyclin B1)
- OXA1L (OXA1L mitochondrial inner membrane insertase)
- HMGCS1 (3-hydroxy-3-methylglutaryl-CoA synthase 1)
- YME1L1 (YME1 like 1 ATPase)

Set: CRCGN012_HEPG2_24H:N24
curcumin 0.64 um perturbation at 24 h in HEPG2 (Carcinogenome)
